# CPC014 MCF7 6H-m9948-10.0

Organism: Homo sapiens
Source: Enrichr library LINCS L1000 Chem Pert
Set type: genes differentially expressed after treatment with a drug or compound
Resource: https://clue.io/

Up-regulated or higher (25):
GABRA3, FOXC2, JPT2, NPRL3, TOX4, CACNG5, ARSD, CDC45, NPR1, PIGF, ADRA2B, LDLRAP1, AQP1, CCND2, ICOS, SERPINA6, ODR4, CALD1, HOMER2, P4HA2, NDUFS3, ITGB4, REX1BD, BCL7C, DNAJB4

Down-regulated or lower (16):
- DNAH3 (dynein axonemal heavy chain 3)
- RUFY2 (RUN and FYVE domain containing 2)
- PLK1 (polo like kinase 1)
- IL17RC (interleukin 17 receptor C)
- AKAP13 (A-kinase anchoring protein 13)
- CALU (calumenin)
- DR1 (down-regulator of transcription 1)
- ARNT2 (aryl hydrocarbon receptor nuclear translocator 2)
- DNASE2 (deoxyribonuclease 2, lysosomal)
- ADAMTS7 (ADAM metallopeptidase with thrombospondin type 1 motif 7)
- PSME3IP1 (proteasome activator subunit 3 interacting protein 1)
- PPP1R14B (protein phosphatase 1 regulatory inhibitor subunit 14B)
- CDH9 (cadherin 9)
- CCT8L2 (chaperonin containing TCP1 subunit 8 like 2)
- ARFIP2 (ARF interacting protein 2)
- DSP (desmoplakin)
